Set: CRCGN015_MCF10A.TP53.M_24H:L07
Species: Homo sapiens
Database: Harmonizome dataset Carcinogenome Chemical Perturbation Carcinogenicity Signatures
Description: iq 95.81 um perturbation at 24 h in MCF10A.TP53.M (Carcinogenome)
Set type: small molecule perturbation
Association: gene-small molecule perturbation associations by differential expression of gene following small molecule perturbation
Measurement: gene expression by L1000 assay

Increased expression (63):
ADO MSRA MAMLD1 STAP2 FGFR4 DENND2D PPP1R13B IKBKE EPHB2 ACAA1 ACLY GJB1 UCHL3 AIFM1 MTM1 AGMAT COMP MTHFD2 GSTM5 DHRS2 PSMC3 GPA33 CEP72 TOMM34 ANKH
TBXA2R PCK2 TRIM66 LYRM1 MMP15 TRIM36 GATA4 SAA4 MCCC1 H2AJ GTF2H1 PYCR1 NRBF2 ZNF510 GIMAP5 PNPLA3 PIPOX ATP6V1B2 DOLK HSPA12A NPHS2 IL1RAP PPIF SLC13A3 CDC37
RDH11 POMK ACRV1 LGR4 DPF3 NTF3 BEAN1 BLMH ACP2 VIPR1 SLF2 CCDC7 CSTF2T

Decreased expression (58):
TUBB6, KIF20A, COG2, PCNA, AKR7A2, G3BP1, JMJD6, MXRA7, TRAP1, CBR3, KRT14, PRCP, PRPSAP1, MAPKAPK3, ARID5A, DDRGK1, EZH2, CDS2, USP36, EIF4EBP3, TXNDC15, RAB13, SNTA1, MTERF3, IGFBP7,
RAB38, SERPINB2, BCKDHA, AKR7A3, BASP1, AGTR1, LRP10, PLP2, CTSG, SYNE2, FSTL1, SEC24A, H1-3, DERA, SRSF2, PPP2CA, PLTP, TNRC6B, ANGPTL4, SERPING1, RBM22, SIPA1, ADI1, EIF3L, GBE1,
SIL1, DSTN, PPP1R15A, TMEM135, GLT8D1, TYMS, ALDOC, RGS1
